PAK4
Homo sapiens, Harmonizome dataset LINCS L1000 CMAP CRISPR Knockout Consensus Signatures

p21 protein (Cdc42/Rac)-activated kinase 4. PAK proteins, a family of serine/threonine p21-activating kinases, include PAK1, PAK2, PAK3 and PAK4. PAK proteins are critical effectors that link Rho GTPases to cytoskeleton reorganization and nuclear signaling. They serve as targets for the small GTP binding proteins Cdc42 and Rac and have been implicated in a wide range of biological activities. PAK4 interacts specifically with the GTP-bound form of Cdc42Hs and weakly activates the JNK family of MAP kinases. PAK4 is a mediator of filopodia formation and may play a role in the reorganization of the actin cytoskeleton. Multiple alternatively spliced transcript variants encoding distinct isoforms have been found for this gene. [provided by RefSeq, Jul 2008] (NCBI Entrez Gene Database, 10298)

Link: https://ncbi.nlm.nih.gov/gene/10298
Set type: gene perturbation
Association: gene-gene associations by differential expression of gene A following perturbation of gene B
Measurement: gene expression by L1000 assay

Increased expression (249):
MAP7, S100A8, NRCAM, PEG10, CLDN3, DNMT3A, PMP22, DEPTOR, TFPI2, GNAS, WDR7, SPINK2, PROM1, ALDH3A2, DDAH1, HK2, JCHAIN, EML3, PTN, SLC1A3, SLC39A8, MYB, GNG11, NPEPL1, CX3CR1,
PDGFRL, CPE, CTSZ, DPY19L1, FAIM, LYN, CADM1, LDOC1, MUC2, ADARB1, NEBL, ATP8A1, GPER1, REG1A, IGLL1, SPOCK1, CD93, TLK2, XYLT1, PCP4, GOLIM4, LAT2, PTK2B, FSD1, PLCB4,
MTUS1, PLXNC1, CHKB, RPS4Y1, SPATA20, MTCL1, BAMBI, PLEKHM1, SGCE, SLC2A5, COMT, IFI6, SMYD3, FHL1, GUSB, CRABP1, GOLGA8H, KIAA0930, AUTS2, OLFM4, SCPEP1, CD163, SORBS1, GLUL, IGFBP6,
PLCB1, PRAME, PDGFD, STAB1, AEBP1, MLPH, SIRPA, AGT, ZMIZ1, HPCAL1, G6PD, RAP1GAP2, CHI3L1, PTPRD, ELN, GREM1, EFR3A, CASP2, NBEA, CCR1, SPINK4, TIMP2, SERPINI1, TNS3, FCGBP,
ZEB2, HOPX, EMX2, GUSBP3, BSG, SMURF2, GGT1, ITGA8, PLA2G2A, RGS5, PCOLCE, CYFIP2, IFT57, SORL1, NEAT1, CD36, NUAK1, ABHD11, ADAMTS1, TYMS, COMP, TIMP3, ZG16, MTARC1, STX3,
OPN3, PLN, PDZRN3, HERC2, KBTBD11, CPA3, HIRA, SLC25A4, PUF60, PDIA4, ARHGAP44, COQ8A, TPSAB1, MB, RXYLT1, B4GALT5, KLHL24, CFD, RIN2, OXCT1, IL1RN, NDRG4, MAGEA3, ADAM9, HS2ST1,
DIPK1A, LIMCH1, RHOBTB1, SCGB2A1, SYNM, CD44, TUBA1A, PPP1R3C, TRIB3, CDH17, CNN1, TTC39A, MKNK1, HPGDS, WASL, APLP2, CKM, AKAP1, ACAT1, MYH11, CYBB, NFATC4, NRIP1, STK39, S100A9,
EDNRA, CCND2, ACTA2, PLXND1, VPS13B, CTSD, TIAM1, IDH1, TCF4, HTRA1, SYNE1, STAU2, GFAP, LMOD1, WLS, PLCH1, SLC5A6, LDB3, ENG, CD38, TPD52L2, CLCN7, NBPF10, GGCT, ANGPT1,
ENTREP1, MN1, EIF4G3, PLPP3, PAX5, AKR7A2, FBN2, TNNT1, TLE4, TPP2, MCTP2, REG3A, RCAN2, SOX9, DAB2, CLDN7, PTGIS, FOXA1, PDGFA, VTCN1, DES, EIF4G1, IRAK1, MAPK9, PTP4A3,
CRELD2, SYNCRIP, ATP1A2, HDHD5, PDCD6, ATP9A, SPDEF, PDLIM3, ANKRD36, COL16A1, DACH1, CRYAB, LAMA5, RRAGD, GPR37, PDE8B, AREG, NXN, PRPF8, ASRGL1, RNASE1, ALAS1, ASS1, RAB31

Decreased expression (249):
CXCL8, TMEM45A, DEFB1, TSPAN8, S100P, CLDN1, ANXA10, CAV2, TNFSF10, BIRC3, STEAP1, ID1, KRT17, CA2, IL32, PAK4, ADGRG2, DAXX, PRDX2, LY6D, ALDOB, TM4SF4, AKR1B10, ARG1, NRN1,
ARG2, NPY1R, BCL11B, C7, SLC2A1, HP, NDN, CCL20, CDH3, PSAT1, BST2, WNT5A, PTGER3, HOXB7, UAP1, SLC4A1, CYP3A5, TGFBR2, IL6ST, RNF11, S100A2, UBE2S, SLC35G2, KIF14, HACD3,
HOXC6, RGCC, IFI27, XPO7, ELL2, TCIM, HOXB2, XIC, TNFAIP3, IGFBP1, RPS5, FXYD3, HOXB6, CD59, SIAH2, GCH1, KIF23, CXCR4, GYPC, PBK, TCN1, NCK1, PKP1, GSTO1, RAB21,
PDZK1IP1, SELENOW, SORD, CALML5, ARID4A, ARPC3, NELL2, BEX1, PEG3, PRNP, HECA, AHSP, RELB, KLF6, UGT2B28, FIS1, CYP2C18, ITGA6, NCOA4, YIPF6, TFPI, UBE2E3, HAL, SUB1, HIGD1A,
SERPINB5, KIF5C, HSD11B1, CCR7, ID2, TSPYL5, KLK10, RIOK3, GLCE, MARCHF7, RBMS1, STOM, PHLDA1, SUCO, PCGF2, CXCL5, MMP1, GZMK, ATP6V0B, UPK1B, SERPINA3, SELENOP, DAZAP2, YIPF5, ANXA6,
LY75, IRF1, SF3B5, RPA3, KLF10, PIR, AK4, DHRS2, MMD, SNCA, GAPDH, CD3D, AADAC, VCAM1, TM9SF3, CAV1, MCL1, PDE4B, KIF20A, RNF39, NAA50, NTS, LAMC2, THBD, BTG3,
PIPOX, ARMCX2, CA12, CAMK2N1, SERPINB4, CD3E, GBA1LP, ALB, CDCA3, BLVRB, MARCHF8, SLC38A4, KLF3, CD8A, PDK4, CDSN, GSTM3, TMEM100, CSTB, TFDP1, HPD, GCLM, ARL5A, HLA-DOB, UBE2B,
LORICRIN, PTCH1, TRIM29, TBC1D9, EIF1AX, CYP2E1, CD2, ISCA1, GRB14, EPB42, SLC43A3, TP63, TAL1, RBM3, RDX, TAGLN2, LCE2B, DCTN3, PMEPA1, CD1E, GRAMD1C, SERPINA5, CFH, HERPUD1, ATG5,
H1-10, EMC3, SST, RREB1, MAL, NEDD4, NUDT4, CXCL6, PSMB1, GPX2, NAB1, OPHN1, SERPINB7, EXOC5, LYPD1, IVL, MXI1, CXCL1, CHN1, GSTA1, CTSW, MAFF, APOL1, EGLN3, DEFB4A,
CD40, TMEM14B, MIA, DLGAP5, CSGALNACT2, ASF1A, RNASEH2A, ILK, RPS26, F2RL1, UBB, ERAP2, SGPP1, MXRA5, GFUS, SLC38A2, LYPD3, DENND2D, KLK8, IL1R1, KRT2, RPL39L, VNN1, LEPROT
